Organism: Homo sapiens
Source: Harmonizome dataset LINCS L1000 CMAP Chemical Perturbation Consensus Signatures
Set type: small molecule perturbation
Association: gene-small molecule associations by differential expression of gene following small molecule perturbation
Measurement: gene expression by L1000 assay

Increased expression (150):
- LENEP (lens epithelial protein)
- TOR4A (torsin family 4 member A)
- PTPN9 (protein tyrosine phosphatase non-receptor type 9)
- KCNC1 (potassium voltage-gated channel subfamily C member 1)
- TIMM50 (translocase of inner mitochondrial membrane 50)
- TFEB (transcription factor EB)
- CHRM5 (cholinergic receptor muscarinic 5)
- KCNC4 (potassium voltage-gated channel subfamily C member 4)
- PAX1 (paired box 1)
- GPR3 (G protein-coupled receptor 3)
- SLC19A4P (solute carrier family 19 member 4, pseudogene)
- SFXN1 (sideroflexin 1)
- VASP (vasodilator stimulated phosphoprotein)
- EDA2R (ectodysplasin A2 receptor)
- ZNRF4 (zinc and ring finger 4)
- CST2 (cystatin SA)
- HBB (hemoglobin subunit beta)
- ERICH1 (glutamate rich 1)
- PSG5 (pregnancy specific beta-1-glycoprotein 5)
- PSG6 (pregnancy specific beta-1-glycoprotein 6)
- DAB1 (DAB adaptor protein 1)
- GML (glycosylphosphatidylinositol anchored molecule like)
- TTPA (alpha tocopherol transfer protein)
- TNF (tumor necrosis factor)
- NLE1 (notchless homolog 1)
- CCDC57 (coiled-coil domain containing 57)
- CLPP (caseinolytic mitochondrial matrix peptidase proteolytic subunit)
- RRP9 (ribosomal RNA processing 9, U3 small nucleolar RNA binding protein)
- NEUROD6 (neuronal differentiation 6)
- MRPL2 (mitochondrial ribosomal protein L2)
- PRICKLE3 (prickle planar cell polarity protein 3)
- MRPS27 (mitochondrial ribosomal protein S27)
- MRPL9 (mitochondrial ribosomal protein L9)
- MRPL12 (mitochondrial ribosomal protein L12)
- SYNPO (synaptopodin)
- HTR3B (5-hydroxytryptamine receptor 3B)
- CNN2 (calponin 2)
- FAM86B1 (family with sequence similarity 86 member B1 (gene/pseudogene))
- LSM12 (LSM12 homolog)
- TSPAN32 (tetraspanin 32)
- RAD23A (RAD23 nucleotide excision repair protein A)
- MTNR1B (melatonin receptor 1B)
- TIMCC (TIM double twin CX3C motif chaperone)
- PRAMEF11 (PRAME family member 11)
- COL4A1 (collagen type IV alpha 1 chain)
- CDKL2 (cyclin dependent kinase like 2)
- UQCC1 (ubiquinol-cytochrome c reductase complex assembly factor 1)
- DMAC2 (distal membrane arm assembly component 2)
- SPRR3 (small proline rich protein 3)
- OSM (oncostatin M)
- APBA1 (amyloid beta precursor protein binding family A member 1)
- NOP16 (NOP16 nucleolar protein)
- NMT2 (N-myristoyltransferase 2)
- WSCD2 (WSC domain sialate O sulfotransferase 2)
- SLC14A2 (solute carrier family 14 member 2)
- SMYD5 (SMYD family member 5)
- RGR (retinal G protein coupled receptor)
- GRIN1 (glutamate ionotropic receptor NMDA type subunit 1)
- SCN2A (sodium voltage-gated channel alpha subunit 2)
- TRIM14 (tripartite motif containing 14)
- SLC66A1 (solute carrier family 66 member 1)
- FAT2 (FAT atypical cadherin 2)
- MYL6B (myosin light chain 6B)
- TRIP10 (thyroid hormone receptor interactor 10)
- NCR3 (natural cytotoxicity triggering receptor 3)
- CHRM2 (cholinergic receptor muscarinic 2)
- FXN (frataxin)
- PREX2 (phosphatidylinositol-3,4,5-trisphosphate dependent Rac exchange factor 2)
- AVPR1B (arginine vasopressin receptor 1B)
- GFRA4 (GDNF family receptor alpha 4)
- GJB4 (gap junction protein beta 4)
- DDX47 (DEAD-box helicase 47)
- COX10 (cytochrome c oxidase assembly factor heme A:farnesyltransferase COX10)
- ABO (ABO, alpha 1-3-N-acetylgalactosaminyltransferase and alpha 1-3-galactosyltransferase)
- MTSS2 (MTSS I-BAR domain containing 2)
- TRPM2 (transient receptor potential cation channel subfamily M member 2)
- RPS6KA4 (ribosomal protein S6 kinase A4)
- NABP2 (nucleic acid binding protein 2)
- FKBP8 (FKBP prolyl isomerase 8)
- POTEKP (POTE ankyrin domain family member K, pseudogene)
- ALDH1B1 (aldehyde dehydrogenase 1 family member B1)
- PDLIM7 (PDZ and LIM domain 7)
- TP53 (tumor protein p53)
- OR2C1 (olfactory receptor family 2 subfamily C member 1)
- GADD45GIP1 (GADD45G interacting protein 1)
- NOS1 (nitric oxide synthase 1)
- NACC2 (NACC family member 2)
- THOC6 (THO complex subunit 6)
- KPNA3 (karyopherin subunit alpha 3)
- LCP2 (lymphocyte cytosolic protein 2)
- THAP4 (THAP domain containing 4)
- TUB (TUB bipartite transcription factor)
- POMT1 (protein O-mannosyltransferase 1)
- NAA80 (N-alpha-acetyltransferase 80, NatH catalytic subunit)
- EXOSC2 (exosome component 2)
- GTF3A (general transcription factor IIIA)
- ANAPC15 (anaphase promoting complex subunit 15)
- CTNNA3 (catenin alpha 3)
- MRPS34 (mitochondrial ribosomal protein S34)
- AICDA (activation induced cytidine deaminase)
- HGH1 (HGH1 cochaperone)
- PRR34 (PRR34 long non-coding RNA)
- SURF2 (surfeit 2)
- BYSL (bystin like)
- COA4 (cytochrome c oxidase assembly factor 4 homolog)
- CATSPERG (catsper channel auxiliary subunit gamma)
- DIPK2B (divergent protein kinase domain 2B)
- CLNS1A (chloride nucleotide-sensitive channel 1A)
- URM1 (ubiquitin related modifier 1)
- GJA8 (gap junction protein alpha 8)
- SPTB (spectrin beta, erythrocytic)
- NNMT (nicotinamide N-methyltransferase)
- CAPN15 (calpain 15)
- KLF15 (KLF transcription factor 15)
- SEC14L3 (SEC14 like lipid binding 3)
- SLC25A15 (solute carrier family 25 member 15)
- EFNA2 (ephrin A2)
- ADRA2B (adrenoceptor alpha 2B)
- OR7C1 (olfactory receptor family 7 subfamily C member 1)
- ADAM19 (ADAM metallopeptidase domain 19)
- TEX13B (testis expressed 13B)
- ANP32A (acidic nuclear phosphoprotein 32 family member A)
- MAP3K20 (mitogen-activated protein kinase kinase kinase 20)
- LATS1 (large tumor suppressor kinase 1)
- NHLH2 (nescient helix-loop-helix 2)
- SLC6A3 (solute carrier family 6 member 3)
- HSF1 (heat shock transcription factor 1)
- E2F4 (E2F transcription factor 4)
- MRGBP (MRG domain binding protein)
- SLC13A4 (solute carrier family 13 member 4)
- TRIAP1 (TP53 regulated inhibitor of apoptosis 1)
- SCN10A (sodium voltage-gated channel alpha subunit 10)
- DDX31 (DEAD-box helicase 31)
- UMPS (uridine monophosphate synthetase)
- MRPL4 (mitochondrial ribosomal protein L4)
- IFT88 (intraflagellar transport 88)
- GPX1 (glutathione peroxidase 1)
- SPRR1A (small proline rich protein 1A)
- LST1 (leukocyte specific transcript 1)
- STOML2 (stomatin like 2)
- CCDC51 (coiled-coil domain containing 51)
- ARHGDIA (Rho GDP dissociation inhibitor alpha)
- PMPCA (peptidase, mitochondrial processing subunit alpha)
- HOXC8 (homeobox C8)
- CLUH (CLUH binding protein of NUMT mRNA)
- C6orf15 (chromosome 6 open reading frame 15)
- NTF3 (neurotrophin 3)
- ADARB2 (adenosine deaminase RNA specific B2 (inactive))
- ZYX (zyxin)
- IL12RB1 (interleukin 12 receptor subunit beta 1)

Decreased expression (153):
XBP1, HERPUD1, CRELD2, SDF2L1, MANF, UGDH, PNP, TSC22D3, DDIT4, PHGDH, OGA, ACSL3, HSP90B1, PDIA6, PDIA4, ZNF10, SLC35B1, AACS, HYOU1, B4GALT4, PI4K2A, IDI1, CREB3L2, SUCO, SEC24D,
CLCN3, RAD9A, HMGCR, FDFT1, PNRC1, MAGT1, ERO1B, GARS1, NUCB2, PDIA3, ERCC5, ZNF165, SLC33A1, MSMO1, SRP54, ING1, SPCS3, TESK2, SEL1L, NRBF2, TMEM97, ERG28, DMTF1, SLC31A1, TENT5A,
GABARAPL1, DNAJB9, CRAT, SC5D, MAP1LC3B, BAG3, SARAF, ARHGEF2, COQ8A, ZNF212, EEIG1, H2BC21, TMEM39A, MON1B, SYNE2, PSAT1, OS9, HSPA5, RGS2, DERL2, IDH1, GCC1, PIP4K2C, RPS27, ADD3,
BTAF1, HSD17B7, BTN2A2, GOLGB1, BACH1, WDTC1, TNKS2, OPN3, ZNF222, USO1, IFT20, FIP1L1, JMJD1C, ZNF84, ETNK1, VKORC1, ATG2B, PDCD4, ZNF510, EIF2AK3, DHCR7, TSPAN13, CTH, TAX1BP1, SULT1A1,
MFAP3L, TMEM59, EZH2, WFS1, MTMR4, SLC19A2, LEMD3, PGM3, LINS1, CYP51A1, PIK3R3, RSRP1, TFG, SEC24A, HMGCS1, FICD, ZKSCAN5, WDR37, DNAJB1, HBP1, RASAL2, CREG1, KDM3A, CCNG2, ZFP36L2,
CHIC2, TERF2IP, KATNB1, EPRS1, SPINK1, ERP44, MON2, KDELR2, ZNF419, ZRSR2, RFC1, TMEM41B, OFD1, DNAJB4, UPF3B, UGT8, SEC31A, SERF2, GREB1, ATF7IP2, NANS, IST1, GCH1, MIS12, NUMB,
RNF13, ASNS, MRFAP1L1

Gene set: BRD-K06181307
